FR 180204
Homo sapiens, Harmonizome dataset DeepCoverMOA Drug Mechanisms of Action

Link: https://pubchem.ncbi.nlm.nih.gov/compound/11493598
Set type: drug perturbation
Association: gene-small molecule associations by differential expression of gene following small molecule perturbation
Measurement: protein expression by mass spectrometry

High expression (99):
- ARID5B (AT-rich interaction domain 5B)
- DERPC (DERPC proline and glycine rich nuclear protein)
- MT-ND5 (mitochondrially encoded NADH dehydrogenase 5)
- FGFBP1 (fibroblast growth factor binding protein 1)
- TMC4 (transmembrane channel like 4)
- CTNND2 (catenin delta 2)
- TMT1A (thiol methyltransferase 1A)
- ZNF446 (zinc finger protein 446)
- CDK6 (cyclin dependent kinase 6)
- OTX1 (orthodenticle homeobox 1)
- CLIC3 (CLIC family member 3)
- STMN2 (stathmin 2)
- B2M (beta-2-microglobulin)
- TRIAP1 (TP53 regulated inhibitor of apoptosis 1)
- RCAN3 (regulator of calcineurin 3)
- RIOX1 (ribosomal oxygenase 1)
- PDCD4 (programmed cell death 4)
- CRIP1 (cysteine rich protein 1)
- SUSD2 (sushi domain containing 2)
- FKBP1A (FKBP prolyl isomerase 1A)
- NR3C1 (nuclear receptor subfamily 3 group C member 1)
- FZD7 (frizzled class receptor 7)
- CDA (cytidine deaminase)
- ENO1 (enolase 1)
- FZD2 (frizzled class receptor 2)
- TPM1 (tropomyosin 1)
- EHD2 (EH domain containing 2)
- DAP (death associated protein)
- AKT1S1 (AKT1 substrate 1)
- CLSTN3 (calsyntenin 3)
- RNF181 (ring finger protein 181)
- NEBL (nebulette)
- ABCC2 (ATP binding cassette subfamily C member 2)
- STMN1 (stathmin 1)
- RASSF3 (Ras association domain family member 3)
- HEXIM2 (HEXIM P-TEFb complex subunit 2)
- PEG10 (paternally expressed 10)
- PNPO (pyridoxamine 5'-phosphate oxidase)
- LCP1 (lymphocyte cytosolic protein 1)
- PTMS (parathymosin)
- ALKBH6 (alkB homolog 6, nucleotide demethylase)
- PBXIP1 (PBX homeobox interacting protein 1)
- ABAT (4-aminobutyrate aminotransferase)
- CDPF1 (cysteine rich DPF motif domain containing 1)
- COA5 (cytochrome c oxidase assembly factor 5)
- PPIE (peptidylprolyl isomerase E)
- FUBP1 (far upstream element binding protein 1)
- PFKFB1 (6-phosphofructo-2-kinase/fructose-2,6-biphosphatase 1)
- SLC44A2 (solute carrier family 44 member 2 (CTL2 blood group))
- HSPG2 (heparan sulfate proteoglycan 2)
- METTL22 (methyltransferase 22, Kin17 lysine)
- RFNG (RFNG O-fucosylpeptide 3-beta-N-acetylglucosaminyltransferase)
- LMBRD1 (LMBR1 domain containing 1)
- MT-ATP6 (mitochondrially encoded ATP synthase 6)
- TST (thiosulfate sulfurtransferase)
- CROCC2 (ciliary rootlet coiled-coil, rootletin family member 2)
- SEMA4D (semaphorin 4D)
- SEMA3C (semaphorin 3C)
- MAN1A1 (mannosidase alpha class 1A member 1)
- DENND5B (DENN domain containing 5B)
- RFX7 (regulatory factor X7)
- MSRB2 (methionine sulfoxide reductase B2)
- SLC25A30 (solute carrier family 25 member 30)
- PABIR2 (PABIR family member 2)
- HHEX (hematopoietically expressed homeobox)
- UQCRB (ubiquinol-cytochrome c reductase binding protein)
- NOL3 (nucleolar protein 3)
- SYTL1 (synaptotagmin like 1)
- SAMD12 (sterile alpha motif domain containing 12)
- POLR1H (RNA polymerase I subunit H)
- ZNF395 (zinc finger protein 395)
- KLF3 (KLF transcription factor 3)
- PAFAH1B2 (platelet activating factor acetylhydrolase 1b catalytic subunit 2)
- PRR36 (proline rich 36)
- ADCK5 (aarF domain containing kinase 5)
- FAM161A (FAM161 centrosomal protein A)
- DHRS13 (dehydrogenase/reductase 13)
- CARHSP1 (calcium regulated heat stable protein 1)
- AHNAK2 (AHNAK nucleoprotein 2)
- PTPRD (protein tyrosine phosphatase receptor type D)
- ART5 (ADP-ribosyltransferase 5)
- MCRIP1 (MAPK regulated corepressor interacting protein 1)
- STARD5 (StAR related lipid transfer domain containing 5)
- MGMT (O-6-methylguanine-DNA methyltransferase)
- DPP4 (dipeptidyl peptidase 4)
- GALNT5 (polypeptide N-acetylgalactosaminyltransferase 5)
- CARD8 (caspase recruitment domain family member 8)
- PSME1 (proteasome activator subunit 1)
- PRMT2IP (PRMT2 interacting protein)
- ASIC1 (acid sensing ion channel subunit 1)
- DDAH2 (DDAH family member 2, ADMA-independent)
- RAMAC (RNA guanine-7 methyltransferase activating subunit)
- RTN4R (reticulon 4 receptor)
- HLA-F (major histocompatibility complex, class I, F)
- ADISSP (adipose secreted signaling protein)
- BCAM (basal cell adhesion molecule (Lutheran blood group))
- DGAT1 (diacylglycerol O-acyltransferase 1)
- ZNF250 (zinc finger protein 250)
- CDK18 (cyclin dependent kinase 18)

Low expression (100):
EGR1 SPTA1 FRMPD3 FAT4 TTLL4 FOSL1 NRP1 ETS2 KLK6 HAS3 SIGIRR DOCK11 SERPINE1 MIDN CPA4 SYTL3 DHRS3 TNFRSF12A ZG16B PIP SPRY4 UPP1 MYH15 DNAH12 SASH1
TIMP1 ZNF669 APOB DYRK2 MLPH PLAUR DUSP5 PACS2 SBSN SH2B3 FRRS1 NAB2 IGFBP6 TDG TIAM2 ZFP36L1 WSB2 TRIB3 BCAR3 SLC20A1 TGFB1 TNS2 STC2 ITGB3BP ABCA12
FOSL2 MGLL AGAP1 AZGP1 GAS6 SERPINB8 TINAGL1 JUNB ANKRD22 KCNN4 C15orf61 FBXO31 AMOT DUSP4 PAH NAB1 YOD1 DISP1 ADAM19 ARL14EPL HMGXB3 SMOX TNS4 SYNE1 MARK4
SUCO TNFRSF6B DDX60L SAXO6 CEP63 EMC7 CKM SERBP1 NT5E SATB2 LOXL2 LDLR NOCT SGSH NR2C1 ATP13A2 AEN EPHA2 C1orf226 LIFR F3 CST6 IL27RA GNB5 DEPDC7
